Set: AC-96-OO08_10uM
Species: Homo sapiens
Database: Harmonizome dataset NIBR DRUG-seq U2OS MoA Box Gene Expression Profiles
Description: Dose=10uM, cyclosporin A, Cyclophilin D Inhibitors;binds to cyclophilin;Cyclophilin modulator;Calcineurin inhibitor;Cyclphilin A Inhibitors targeting PPIA, PPID, PPP3CA, PPP3CB, PPP3CC, PPP3R1, PPP3R2 (Novartis, 5284373)
Link: https://pubchem.ncbi.nlm.nih.gov/compound/5284373
Set type: drug perturbation
Association: gene-drug perturbation associations by differential expression of gene following drug perturbation
Measurement: gene expression by RNA-seq

Increased expression (168):
EIF4EBP1, UPP1, MT2A, RPS16, TRIB3, PHGDH, DDIT4, SLC3A2, PYCR1, SLC1A5, HMGA1, SSR4, MYDGF, FAU, TXNRD2, TGM2, UBC, CHAC1, PCK2, ETV4, RPS5, KRT18, SHMT2, RPL37A, ZNF593,
MFSD2B, VGF, P4HB, ATF4, SEC61A1, CCT7, RPL28, TMSB10, SYTL3, RPS27, PFDN2, MT1E, SSR3, RPS18, MYEOV, RPL38, ZNF90, NUPR1, RPL19, EIF6, RPL37, PPIB, MRPL13, CD63, SSR2,
SDC4, TIMP1, YDJC, RPL18A, GDF15, RPS19, KISS1, HRNR, PSMC5, RPL15, DDOST, ECI1, RPL8, RPLP2, PDLIM4, SQSTM1, BLVRB, GALE, RPS2, SESN2, RHOF, IL18, MZT2B, PHB2, LSR,
RPL31, C12orf57, HM13, TSPO, FES, RPL18, ETV5, RPS3, KRT34, RPL36, LARP6, RACK1, CEBPB, NOP16, GLRX, NME1, MTHFD2, SMAGP, CLIC1, DAD1, SYTL1, NME1-NME2, RPS15, SNRPD2, ITGB5,
SERPINE1, RPLP0, MZT2A, SNU13, EPHA2, RPL35A, CDC42EP1, PHC2, FTL, RPS21, BUD23, DDX49, GRINA, S100A6, G0S2, CCDC85B, XBP1, SCG5, SHC1, RPL13A, ITGA3, RPSA, SLC48A1, FXYD5, TMEM258,
RPL35, LRRC75A, RPS29, EDF1, UBA52, RHOC, HAX1, SPNS1, KIFC3, LY6E, AKR1A1, DPM3, ARC, CTU1, OLAH, HLA-B, TMEM214, EXOSC5, PHLDA2, FHL2, GSTO1, FKBP2, TXNRD1, SLC52A2, PSMC3,
TBC1D10C, CCN2, SLC25A37, PA2G4, RPS10, DNPH1, PLPP2, PSMD13, SELENOM, TMEM205, MFGE8, NDUFA3, C19orf33, EXOSC4, CATSPER1, QSOX1, KCNN4, YIF1A

Decreased expression (79):
EDN2, TMSB4X, MAGED1, TPM1, CPA4, MARCKSL1, MAB21L4, CLPTM1L, BMP4, ID1, WNT11, HSPB1, PDLIM1, JPT1, CXCL14, ENO2, CALM2, RRM2, STMN1, PDXK, TUBB4B, CRYAB, TNS3, PGK1, FSTL1,
C1orf198, CBX2, BIRC5, ACKR3, IGFBP5, VPS72, PFDN1, CENPM, SLC12A7, ID3, TUBB, POTEF, HNRNPD, GSTM4, STK25, CENPF, MN1, DYNLL1, SMIM29, NREP, MYL6, MXD3, RASSF4, SPAG5, SAC3D1,
PTMA, KANK2, PDK2, TMEM50A, MCM3, FOXO6, HSD17B4, SLC25A1, TACC3, HSPA1A, DEF8, DNAJB2, ZNF467, PCLAF, ARL4C, AKIP1, AURKA, DNAJC8, TMEM37, CGB8, RARRES2, LDHA, SLC22A17, ROGDI, CEMIP2,
SNRNP25, SSC4D, CDKN2D, HNRNPA2B1
